Organism: Homo sapiens
Source: Enrichr library HDSigDB Human 2021
Set type: gene signatures collected for Huntington's disease research
Resource: https://www.hdinhd.org/

Genes (12):
- TLL1 (tolloid like 1)
- COL25A1 (collagen type XXV alpha 1 chain)
- TACR3 (tachykinin receptor 3)
- FOSB (FosB proto-oncogene, AP-1 transcription factor subunit)
- EDNRB (endothelin receptor type B)
- ALOXE3 (arachidonate epidermal lipoxygenase 3)
- ETV1 (ETS variant transcription factor 1)
- IL1RAPL2 (interleukin 1 receptor accessory protein like 2)
- BDNF (brain derived neurotrophic factor)
- THSD7A (thrombospondin type 1 domain containing 7A)
- CALB1 (calbindin 1)
- KIT (KIT proto-oncogene, receptor tyrosine kinase)

Gene list: Markers Present In Pvalb Tpbg GABAergic Neurons PMID26727548
Study: PMID:26727548
